Organism: Homo sapiens
Source: Harmonizome dataset CMAP Signatures of Differentially Expressed Genes for Small Molecules
Set type: small molecule perturbation
Association: gene-small molecule associations by differential expression of gene following small molecule perturbation
Measurement: gene expression by microarray

Increased expression (98):
- NEAT1 (nuclear paraspeckle assembly transcript 1)
- VAX2 (ventral anterior homeobox 2)
- REPS2 (RALBP1 associated Eps domain containing 2)
- WDR91 (WD repeat domain 91)
- FGFR2 (fibroblast growth factor receptor 2)
- CCDC28A (coiled-coil domain containing 28A)
- C14orf93 (chromosome 14 open reading frame 93)
- WDR1 (WD repeat domain 1)
- IQSEC2 (IQ motif and Sec7 domain ArfGEF 2)
- ALDH3B1 (aldehyde dehydrogenase 3 family member B1)
- BTF3P11 (basic transcription factor 3 pseudogene 11)
- CPE (carboxypeptidase E)
- PLEKHA2 (pleckstrin homology domain containing A2)
- PRLR (prolactin receptor)
- FAM30A (family with sequence similarity 30 member A)
- NEBL (nebulette)
- SSH3 (slingshot protein phosphatase 3)
- PDIA2 (protein disulfide isomerase family A member 2)
- CHKB (choline kinase beta)
- SHARPIN (SHANK associated RH domain interactor)
- IBSP (integrin binding sialoprotein)
- FRAT1 (FRAT regulator of Wnt signaling pathway 1)
- RALGDS (ral guanine nucleotide dissociation stimulator)
- SPTBN1 (spectrin beta, non-erythrocytic 1)
- MEIS1 (Meis homeobox 1)
- BTD (biotinidase)
- EMID1 (EMI domain containing 1)
- ZSCAN18 (zinc finger and SCAN domain containing 18)
- REEP1 (receptor accessory protein 1)
- ZNF365 (zinc finger protein 365)
- GRK2 (G protein-coupled receptor kinase 2)
- KCNK12 (potassium two pore domain channel subfamily K member 12)
- GLRX (glutaredoxin)
- KCNAB1 (potassium voltage-gated channel subfamily A regulatory beta subunit 1)
- QKI (QKI, KH domain containing RNA binding)
- CCNO (cyclin O)
- PSD4 (pleckstrin and Sec7 domain containing 4)
- CNGB3 (cyclic nucleotide gated channel subunit beta 3)
- GYPB (glycophorin B (MNS blood group))
- TSC22D4 (TSC22 domain family member 4)
- MED14 (mediator complex subunit 14)
- MINDY1 (MINDY lysine 48 deubiquitinase 1)
- COPE (coat protein complex I subunit epsilon)
- ZHX3 (zinc fingers and homeoboxes 3)
- SCARB2 (scavenger receptor class B member 2)
- TTC9 (tetratricopeptide repeat domain 9)
- PAICS (phosphoribosylaminoimidazole carboxylase and phosphoribosylaminoimidazolesuccinocarboxamide synthase)
- KLHL22 (kelch like family member 22)
- KLHL24 (kelch like family member 24)
- ARHGAP45 (Rho GTPase activating protein 45)
- MIIP (migration and invasion inhibitory protein)
- OR10C1 (olfactory receptor family 10 subfamily C member 1)
- NR3C1 (nuclear receptor subfamily 3 group C member 1)
- SEC14L5 (SEC14 like lipid binding 5)
- TMEM53 (transmembrane protein 53)
- GPR85 (G protein-coupled receptor 85)
- CCNG2 (cyclin G2)
- GFER (growth factor, augmenter of liver regeneration)
- RUNX1 (RUNX family transcription factor 1)
- AP2A2 (adaptor related protein complex 2 subunit alpha 2)
- DEDD (death effector domain containing)
- NEDD9 (neural precursor cell expressed, developmentally down-regulated 9)
- MR1 (major histocompatibility complex, class I-related)
- RHEB (Ras homolog, mTORC1 binding)
- CHMP6 (charged multivesicular body protein 6)
- FZD7 (frizzled class receptor 7)
- SLC41A3 (solute carrier family 41 member 3)
- CLCN7 (Cl-/H+ antiporter 7)
- COQ7 (coenzyme Q7, hydroxylase)
- G3BP1 (G3BP stress granule assembly factor 1)
- CACNA1I (calcium voltage-gated channel subunit alpha1 I)
- ASTN2 (astrotactin 2)
- TRAK1 (trafficking kinesin protein 1)
- CD58 (CD58 molecule)
- POLR2J4 (RNA polymerase II subunit J4 (pseudogene))
- UPF3A (UPF3A regulator of nonsense mediated mRNA decay)
- PDE4DIP (phosphodiesterase 4D interacting protein)
- TXNIP (thioredoxin interacting protein)
- SIK3 (SIK family kinase 3)
- PLPBP (pyridoxal phosphate binding protein)
- FAS (Fas cell surface death receptor)
- COQ8A (coenzyme Q8A)
- ATRX (ATRX chromatin remodeler)
- H2BC17 (H2B clustered histone 17)
- KIF13B (kinesin family member 13B)
- ZNF446 (zinc finger protein 446)
- BAZ2A (bromodomain adjacent to zinc finger domain 2A)
- MBTD1 (mbt domain containing 1)
- IFT27 (intraflagellar transport 27)
- HLA-J (major histocompatibility complex, class I, J (pseudogene))
- ALDH7A1 (aldehyde dehydrogenase 7 family member A1)
- EPHA2 (EPH receptor A2)
- ESR1 (estrogen receptor 1)
- POT1 (protection of telomeres 1)
- S100A9 (S100 calcium binding protein A9)
- PTP4A3 (protein tyrosine phosphatase 4A3)
- TRPM4 (transient receptor potential cation channel subfamily M member 4)
- ZNF224 (zinc finger protein 224)

Decreased expression (98):
WDR13, RBM42, RABL6, PIP5K1C, INPPL1, ASB9, DHX57, CASP3, EIF2AK2, SLC25A32, PRKX, NECAB3, BRIX1, TESK2, TRMT13, SNX16, ABCC5, MUL1, TRIP10, XKR8, PROCR, GOLGA3, MIR22HG, USP18, TPCN1,
TOE1, IRX4, CCDC88C, NUP42, MBD5, MNX1, SFXN1, ZC3H3, DRC8, SPATA2L, MAP3K20, THUMPD2, SMPD2, ANKZF1, TIMM50, POU2F1, PDP1, ENDOG, ANXA1, DDX31, MAMLD1, CENPC, FOXJ2, TGFBRAP1, IFRD1,
HEATR3, NDUFAF4, NOL6, ARMC6, CNPY3, PALS2, PRR3, KIAA0232, POLH, HMOX1, TMEM51, RNF31, PCSK7, NT5C, TEDC2, RPS6KA1, CHUK, KCTD15, RAPGEFL1, B4GALNT1, ZNF767P, PPIP5K2, SOWAHC, HYAL2, SNORA21,
THAP7, TSSC4, CPAP, MCMBP, NRGN, SNIP1, CHMP7, ATP8B1, RNF126P1, ITPKC, NME6, RRP9, SLC38A12, GRWD1, PRODH, RNF25, GFOD1, EHHADH, CAPN15, ACIN1, ZNF552, CEP97, FLT4

Set: sirolimus-6927
